Gene list: CPC018 MCF7 24H-dmbi-10.0
Species: Homo sapiens
Database: Enrichr library LINCS L1000 Chem Pert
Set type: genes differentially expressed after treatment with a drug or compound
Resource: https://clue.io/

Up-regulated or higher (46):
FCER1G, ETV2, YME1L1, MARS1, C2orf68, RTN3, FSD1, DBP, FOXC2, CDKN1A, TAF1A, CCND2, RAD50, CAV3, HUS1, CDKN2A, PNP, PRKX, AOX1, RAC2, COPS8, AKR1C3, DYRK1B, DSG2, ZWINT,
HUNK, CHRNA2, CAV2, ATP2B1, ADH5, LSM14A, TM9SF1, DDB2, EI24, DHX38, BTF3P11, PCBD1, FOXM1, GNL3L, NFIB, PRAF2, CHAC1, MSX1, FUBP1, CAPN10, CYP2A7P1

Down-regulated or lower (30):
- AAGAB (alpha and gamma adaptin binding protein)
- ANKRA2 (ankyrin repeat family A member 2)
- ARPP19 (cAMP regulated phosphoprotein 19)
- ASB1 (ankyrin repeat and SOCS box containing 1)
- ATP2B4 (ATPase plasma membrane Ca2+ transporting 4)
- CAMSAP1 (calmodulin regulated spectrin associated protein 1)
- CASP1 (caspase 1)
- CASP10 (caspase 10)
- CDC27 (cell division cycle 27)
- CDKL5 (cyclin dependent kinase like 5)
- CENPM (centromere protein M)
- COL4A6 (collagen type IV alpha 6 chain)
- COL5A1 (collagen type V alpha 1 chain)
- CXCR3 (C-X-C motif chemokine receptor 3)
- DAXX (death domain associated protein)
- DSC3 (desmocollin 3)
- EED (embryonic ectoderm development)
- ELOC (elongin C)
- FEZ2 (fasciculation and elongation protein zeta 2)
- GFI1B (growth factor independent 1B transcriptional repressor)
- GORASP2 (golgi reassembly stacking protein 2)
- MAOB (monoamine oxidase B)
- MOG (myelin oligodendrocyte glycoprotein)
- P2RY13 (purinergic receptor P2Y13)
- PTPRC (protein tyrosine phosphatase receptor type C)
- STAT5B (signal transducer and activator of transcription 5B)
- TFDP1 (transcription factor Dp-1)
- TIMM9 (translocase of inner mitochondrial membrane 9)
- ZNF862 (zinc finger protein 862)
- ZNF91 (zinc finger protein 91)
